CB-83-SC82_10uM
Homo sapiens, Harmonizome dataset NIBR DRUG-seq U2OS MoA Box Gene Expression Profiles

Dose=10uM (Novartis)

Set type: drug perturbation
Association: gene-drug perturbation associations by differential expression of gene following drug perturbation
Measurement: gene expression by RNA-seq

Increased expression (11):
RPS14 RPL37A RPLP2 C19orf33 IRGM RPS29 MT1E TMSB10 VPS28 RPS21 ROMO1
